Organism: Homo sapiens
Source: Enrichr library LINCS L1000 Chem Pert Consensus Sigs
Set type: genes differentially expressed after treatment with a drug or compound
Resource: https://maayanlab.cloud/sigcom-lincs/#/Download

Up-regulated or higher (246):
ABCE1, ABCG1, ABHD3, ACAA1, ADH1B, ADH5, ADIPOQ, ADM, AIDA, ALDH1L1, ANKRD49, ANXA1, ANXA11, ANXA3, ARHGAP29, ARHGEF40, ARNT2, ARPC3, ASNSD1, AZI2, BTG3, C7, CALB1, CAMK2N1, CASP7,
CCL20, CCN3, CD55, CD99, CDCA4, CEACAM7, CEMIP, CEP57, CGA, CHAC1, CHL1, CITED2, CKB, CLIC5, CMPK1, CNDP2, CNN2, COBL, COL4A3, COX7A1, CPM, CPS1, CRK, CXCL2, CXCL5,
CXCL8, CYB5A, CYCS, CYP51A1, DEFB1, DHRS2, DLC1, DLD, E2F2, ECT2, EIF1AY, EIF3M, EMP1, EMX2, EPCAM, ESD, EXPH5, F2R, F3, FABP1, FABP4, FBN2, FCGR3B, FDPS, FGF9,
FNBP1, FSTL1, FXYD3, FZD5, GAL, GATM, GGCT, GJA1, GNA11, GNG11, GPATCH8, GPI, GPM6B, GPRASP1, GPRC5A, HAL, HMGCS1, HOPX, HOXB5, HOXB6, HOXB7, HSPA5, IFITM1, IFITM2, IFITM3,
IGF2BP3, IKZF1, INPP4B, IQGAP2, ITGB1BP1, JAKMIP2, JPT1, KBTBD11, KDM3A, KDM5D, KRT19, KRT8, L1CAM, LAMB1, LGR4, LIMA1, LLGL2, LOXL2, LPAR1, LPCAT1, LPL, LYST, MAOA, MAP4K4, MAPK13,
MECOM, MEIS2, MEST, MGAM, MGLL, MKNK2, MMP19, MOXD1, MRPS2, MT3, MXRA7, NACC2, NAMPT, NDUFA5, NDUFS6, NEBL, NEDD4L, NEDD9, NETO2, NFATC3, NFATC4, NMI, NOTCH1, NPTX1, NUP85,
OLFM1, OSBPL3, OSMR, PAIP1, PAPSS2, PCK1, PDE1A, PDZD2, PDZD8, PFDN4, PFKP, PITPNC1, PKIG, PLAGL1, PLCB4, PLEKHA5, PLEKHM1, PLIN1, PLIN2, PLS3, POLR2I, PPARG, PPP1R17, PRDX2, PTCH1,
PTGER3, PTGER4, PTPRZ1, PVALB, QPCT, RASGRP1, RBM3, RBPMS, RCAN2, RCN1, RFC2, RPL36, RPS17, RSL1D1, RSL24D1, S100A11, S100P, SCEL, SCG2, SEMA3A, SEMA3C, SERPINE2, SFTPA2, SFTPB, SGCE,
SLC16A5, SLC47A1, SLC6A14, SMARCA1, SMS, SNAP25, SNRNP200, SORL1, SPARC, SPINK1, SPINK5, SPRY1, SRP9, SRPX, SST, ST6GALNAC2, STK17A, SULT1C2, SYT17, TCEAL9, TCF7L2, TENM1, TFAP2A, THAP11, TIMCC,
TIMM13, TMEM158, TMEM267, TNS3, TRIP6, TSPAN12, TSPAN8, TUBA1A, TUBB2A, TWF1, TXNDC9, TYR, TYRP1, UBQLN2, UQCRFS1, XPOT, ZFAND1, ZNF426, ZNF430, ZNF652, ZNF91

Down-regulated or lower (245):
MAST4, KRT5, SERPINA5, LAP3, MGP, EBAG9, NKX3-1, CCR2, UGDH, S100A9, LDB3, CEBPB, LAPTM4B, CASP10, PPA1, SERINC5, SMARCA2, S100A8, ARFGEF1, PDE4B, KIAA0232, TDO2, DES, PPP3CA, CYBRD1,
TNFAIP8, CXCL9, LGALS2, UCHL1, DUSP5, DNAJC6, RNASE1, FCER1G, EPHB2, CISD1, TCFL5, CD38, GMPR, AKR1C1, PIM1, CYP1B1, SELPLG, CA2, CXCL10, SELE, KLK5, CHN1, CEPT1, CXCL11, RAG1,
SCRG1, HLA-DMA, GUCY1A1, ITGB2, CD14, MYH10, RBPJ, OAT, CDKN1B, NPDC1, TPBG, NPRL2, MALL, LST1, VNN1, C1QA, FLRT2, TMEM14A, CLU, CHMP6, MTDH, UCP2, BBX, CAST, LGALS3,
HLA-DPB1, KRT14, IFNGR1, CCN2, EDEM1, TYMS, NRIP1, LY6E, SFN, HMGB2, CXCL13, TMEM87A, CTSK, IRX5, STEAP3, ENPP2, MAP7, SCPEP1, ARHGAP17, PRKCB, ST6GAL1, PDZK1IP1, SPTBN1, TBC1D9, ADCY1,
KYNU, GAS6, HOXD1, ISLR, ENG, MFSD1, IGLL1, CXCL12, PCDH9, HSP90AA1, PCNA, MAGEA3, ISG20, ACAN, TIAM1, AFF1, PLK1, CD74, AKR1B10, NUDT9, IL13RA2, C1S, SEMA4D, HLA-DRB1, TBX3,
ENPP1, FUCA1, SLC67A1, SCGB2A2, CHI3L1, IDO1, GCLC, ARL4A, PDLIM5, APOD, ELK3, ABCB9, POU2AF1, CCNF, PTP4A3, LGALS9, AMDHD2, ARL6IP5, TNFSF10, TAPBPL, MMP9, ACTC1, DCUN1D4, SERPINA1, TCAF1,
SLC25A28, EXT1, FBLN2, GPX3, CRISP3, AKR1C2, BCAM, CCL8, HLA-DPA1, NUSAP1, LTBP2, FRY, MT1X, EPHX1, CLCN3, PDPK1, LAMP3, EIF5, SSPN, CP, LYPD3, TYMP, MED28, ST3GAL5, MINPP1,
DHRS1, CLEC10A, MT1G, PIP4K2C, SSBP2, S100A7, TPD52L1, VCL, DZANK1, MB, ERG, LIPG, ERBB4, PBX3, ZFP36L2, AKR1C3, RARRES1, GUCY1B1, TCIRG1, CYP1A1, CD9, CSK, UROD, WSB1, KCNMB1,
STATH, PRDX1, MAFB, CBFB, ECM1, FRMD4B, CTSB, HLA-DMB, UTP3, HLA-DRA, HLA-DQB1, TMSB15A, PPOX, NPY, LAPTM5, DHRS7, KCNN4, RAPGEF2, CRIP2, ALDH3A1, PROM1, PAPSS1, APBB2, TXNIP, JAM3,
CPB1, SLC7A7, TNFSF13, EMC3, PDLIM3, MAGEA6, MDK, MAGED2, AZGP1, TAGLN, ABCC2, TENT5C, ADAMDEC1, CCL19, MRTFB, TRAF5, RPS6KA1, SCGB1D2, SULF1, PELI1

Set: Methacrylonitrile
